Organism: Mus musculus
Source: Enrichr library HDSigDB Mouse 2021
Set type: gene signatures collected for Huntington's disease research
Resource: https://www.hdinhd.org/

Genes (20):
- Agbl4 (ATP/GTP binding protein-like 4)
- Arid5b (AT-rich interaction domain 5B)
- Cxcl14 (C-X-C motif chemokine ligand 14)
- Degs1l (delta 4-desaturase, sphingolipid 1 like)
- Fxyd5 (FXYD domain-containing ion transport regulator 5)
- Gjb5 (gap junction protein, beta 5)
- Htra1 (HtrA serine peptidase 1)
- Ifitm1 (interferon induced transmembrane protein 1)
- Ifitm2 (interferon induced transmembrane protein 2)
- Mmp25 (matrix metallopeptidase 25)
- Morc4 (microrchidia 4)
- Nfkb1 (nuclear factor of kappa light polypeptide gene enhancer in B cells 1, p105)
- Olfml3 (olfactomedin-like 3)
- Pltp (phospholipid transfer protein)
- Ptpn18 (protein tyrosine phosphatase, non-receptor type 18)
- Renbp (renin binding protein)
- Slc43a1 (solute carrier family 43, member 1)
- Sparc (secreted acidic cysteine rich glycoprotein)
- Tpd52l1 (tumor protein D52-like 1)
- Tpsb2 (tryptase beta 2)

Gene list: Genes Down-Regulated In NES-Q28 Vs NLS-Q28 Changed Genes In PC12 Cells GSE26933
Study: GSE26933
